Organism: Homo sapiens
Source: Harmonizome dataset CMAP Signatures of Differentially Expressed Genes for Small Molecules
Set type: small molecule perturbation
Association: gene-small molecule associations by differential expression of gene following small molecule perturbation
Measurement: gene expression by microarray

Increased expression (100):
ABCA1, ABCG1, ACSL1, ADD3, ADM, AIM2, ANGPTL4, ARHGAP12, ARHGEF3, ASRGL1, ATXN2L, BCL6, BCL7B, CCL2, CCNA1, CCR1, CD1D, CD300A, CD300C, CD38, CDKN2D, CHI3L1, CLIC3, CLMN, COL4A2,
COLQ, CXCR5, CYP26A1, CYRIB, DHRS3, DNAJB12, EFNB2, ENDOD1, ENPP2, EXPH5, FAM13A, FBP1, FCMR, FGF9, FGR, FLOT1, G0S2, GPRC5C, HAB1, HBEGF, HOXA1, HOXA4, HOXA5, HPD, ICAM1,
ID1, IER3, IFI6, INAVA, ITGAM, KIAA0513, LAMB3, LIF, LILRA5, LILRB2, MAN1A1, MLXIPL, MX2, MYBPH, NCF1C, NINJ1, NRIP1, NUDT18, OLAH, PALLD, PDLIM5, PLEK, PLIN2, PMS2P3, PPFIA4,
PTGES, RAB31, RCAN1, RETREG1, RRBP1, SAT1, SEL1L3, SEMA6B, SERPINB1, SLA, SLC23A2, SLC2A5, SMAD3, SMOX, SOAT1, SRR, STAG3L4, STX11, TBL2, TGM2, TIMP1, TMT1A, TNFAIP6, TREM1, UPB1

Decreased expression (98):
- ADGRA3 (adhesion G protein-coupled receptor A3)
- ADRB2 (adrenoceptor beta 2)
- ANKRD28 (ankyrin repeat domain 28)
- ANXA3 (annexin A3)
- ARID5B (AT-rich interaction domain 5B)
- ASPSCR1 (ASPSCR1 tether for SLC2A4, UBX domain containing)
- BAMBI (BMP and activin membrane bound inhibitor)
- BATF3 (basic leucine zipper ATF-like transcription factor 3)
- BCL11A (BCL11 transcription factor A)
- C5 (complement C5)
- C5AR1 (complement C5a receptor 1)
- C8A (complement C8 alpha chain)
- CA11 (carbonic anhydrase 11 (inactive))
- CA2 (carbonic anhydrase 2)
- CCL27 (C-C motif chemokine ligand 27)
- CD9 (CD9 molecule)
- CDK3 (cyclin dependent kinase 3)
- CDR2 (cerebellar degeneration related protein 2)
- CHAC1 (ChaC glutathione specific gamma-glutamylcyclotransferase 1)
- CLEC2D (C-type lectin domain family 2 member D)
- CLEC5A (C-type lectin domain containing 5A)
- CLEC7A (C-type lectin domain containing 7A)
- CLN6 (CLN6 transmembrane ER protein)
- DDN (dendrin)
- DENND5B (DENN domain containing 5B)
- DEPTOR (DEP domain containing MTOR interacting protein)
- DOCK4 (dedicator of cytokinesis 4)
- DOK3 (docking protein 3)
- DSPP (dentin sialophosphoprotein)
- EEF2KMT (eukaryotic elongation factor 2 lysine methyltransferase)
- EYA3 (EYA transcriptional coactivator and phosphatase 3)
- FGF23 (fibroblast growth factor 23)
- FJX1 (four-jointed box kinase 1)
- GCNT1 (glucosaminyl (N-acetyl) transferase 1)
- GIT1 (GIT ArfGAP 1)
- GNG7 (G protein subunit gamma 7)
- H2AC13 (H2A clustered histone 13)
- H2AC14 (H2A clustered histone 14)
- HAMP (hepcidin antimicrobial peptide)
- HMGA2 (high mobility group AT-hook 2)
- HNRNPA3P1 (heterogeneous nuclear ribonucleoprotein A3 pseudogene 1)
- HOPX (HOP homeobox)
- HPR (haptoglobin-related protein)
- HYAL2 (hyaluronidase 2)
- IL12RB1 (interleukin 12 receptor subunit beta 1)
- IL1R2 (interleukin 1 receptor type 2)
- IMPDH1 (inosine monophosphate dehydrogenase 1)
- IRX5 (iroquois homeobox 5)
- ISOC1 (isochorismatase domain containing 1)
- KCNA3 (potassium voltage-gated channel subfamily A member 3)
- KLF11 (KLF transcription factor 11)
- L2HGDH (L-2-hydroxyglutarate dehydrogenase)
- LAX1 (lymphocyte transmembrane adaptor 1)
- LIME1 (Lck interacting transmembrane adaptor 1)
- LIN7B (lin-7 cell polarity scaffold B)
- LRRC20 (leucine rich repeat containing 20)
- LY6D (lymphocyte antigen 6 family member D)
- MBL1P (mannose binding lectin 1, pseudogene)
- MCUB (mitochondrial calcium uniporter dominant negative subunit beta)
- MMP9 (matrix metallopeptidase 9)
- MRPS18C (mitochondrial ribosomal protein S18C)
- MTSS2 (MTSS I-BAR domain containing 2)
- NAG18
- OCLN (occludin)
- PIAS3 (protein inhibitor of activated STAT 3)
- PKD2L2 (polycystin 2 like 2, transient receptor potential cation channel)
- PLA2G1B (phospholipase A2 group IB)
- PLCB4 (phospholipase C beta 4)
- PLEC (plectin)
- POLL (DNA polymerase lambda)
- POLR1G (RNA polymerase I subunit G)
- PTX3 (pentraxin 3)
- RAC3 (Rac family small GTPase 3)
- RAD54L2 (RAD54 like 2)
- RTL10 (retrotransposon Gag like 10)
- SEMA3G (semaphorin 3G)
- SIDT1 (SID1 transmembrane family member 1)
- SLC10A3 (solute carrier family 10 member 3)
- SLC7A5 (solute carrier family 7 member 5)
- SMR3A (submaxillary gland androgen regulated protein 3A)
- SULT1B1 (sulfotransferase family 1B member 1)
- SYTL2 (synaptotagmin like 2)
- TEP1 (telomerase associated protein 1)
- THEM6 (thioesterase superfamily member 6)
- TIGD6 (tigger transposable element derived 6)
- TM6SF1 (transmembrane 6 superfamily member 1)
- TMEM120B (transmembrane protein 120B)
- TMEM134 (transmembrane protein 134)
- TMEM212 (transmembrane protein 212)
- TNFRSF12A (TNF receptor superfamily member 12A)
- TNFRSF21 (TNF receptor superfamily member 21)
- TRMT9B (tRNA methyltransferase 9B (putative))
- TRMU (tRNA mitochondrial 2-thiouridylase)
- USP32 (ubiquitin specific peptidase 32)
- VNN2 (vanin 2)
- WDR33 (WD repeat domain 33)
- XAF1 (XIAP associated factor 1)
- ZNF696 (zinc finger protein 696)

Gene list: tretinoin-2671
